Organism: Homo sapiens
Source: Enrichr library LINCS L1000 Chem Pert
Set type: genes differentially expressed after treatment with a drug or compound
Resource: https://clue.io/

Up-regulated or higher (54):
C6orf62, MRPL24, FGA, AKAP13, G3BP2, EIF5A, HBB, IGFBP6, CD8B, WASHC4, CLCNKB, EGLN1, NR3C2, GRM5, ADSL, IL15, NR3C1, MEST, CD163, ADCY9, AOX1, ALDOA, AMPD2, ETAA1, NPHS2,
IGHM, LINC01565, PPID, ALDH9A1, THRA, ATP8A2, CD55, ARHGAP33, HCG4, AP1S2, IDS, COX7A2, CEP135, MAT2A, REX1BD, ESR1, ATP6V0E1, HHLA1, GABRP, AAK1, COX7B, ACSF2, CLEC1B, PPIC, TEAD3,
BEND5, AP1S1, CCDC81, GPRASP3

Down-regulated or lower (37):
ARHGEF3, AXIN1, BLTP2, BMP7, BRCA2, BUB1, CENPC, CHIC2, CHRNA5, CORO1A, CREBBP, DICER1, DNAAF2, DNALI1, DR1, ECD, EML3, FBXL12, HLF, HSPH1, ICAM3, IGHM, IL4R, KIF14, LIPA,
LYN, MBNL2, MELK, NPEPL1, PKLR, PLA2G15, RAC2, REEP4, STAT3, ZNF586, ZNF821, ZNF83

Gene set: CPC014 HEPG2 6H-BRD-K39944607-10.0
